Set: Almonertinib (mesylate)_RKO
Species: Homo sapiens
Database: Harmonizome dataset Tahoe Therapeutics Tahoe 100M Perturbation Atlas
Description: Almonertinib (mesylate) perturbation in RKO cell line (Tahoe Therapeutics)
Set type: drug perturbation
Association: gene-drug perturbation associations by differential expression of gene following drug perturbation
Measurement: gene expression by RNA-seq

Increased expression (100):
MT2A HMGA1 PABPC1 RPS12 EEF1A1 RPL13A PTK2 UBR5 NUP58 HDAC9 RPL3 MCL1 ZFAND3 DNAJC5 PPP1R15A SET RPS8 RPS3 RPL23 ERO1A SPTAN1 RPL37A HNRNPA2B1 ANKRD11 PFN1
SBF2 NCKAP1 NFKBIZ HIVEP2 UPP1 PRRC2C CCNY FOSL1 FMNL2 RPL9 SRSF11 SAMD4A PRKRIP1 PABPN1 DGKI MCTP1 HNRNPA1 TPD52 PNN POLR2A RPL26 MYH9 YEATS2 SHANK1 EEF1G
TM4SF19 RERE MAST4 ACTN1 SFPQ PPFIA1 PCBP2 ZNF121 CUL3 CNOT4 ZNF292 RBM39 TNPO3 DSCAM ITPR3 KDM6A RAB6A TXNRD1 RPS13 PHC3 SPAG9 ADAM17 TEAD1 YAP1 HSPA9
FOXO3 TOMM34 MKLN1 LATS2 TRIO XPO6 OGA WSB1 BBX MAP2K1 PUM1 P4HB FLNA RPLP2 BRD4 RASA2 RPL18 SMG6 PARD3 RPS27A HNRNPU YTHDC1 AGAP1 GATAD2B RPL36

Decreased expression (100):
- SEMA3A (semaphorin 3A)
- HSPA5 (heat shock protein family A (Hsp70) member 5)
- HSP90AA1 (heat shock protein 90 alpha family class A member 1)
- IFI16 (interferon gamma inducible protein 16)
- ITGB1 (integrin subunit beta 1)
- AHNAK (AHNAK nucleoprotein)
- HSPD1 (heat shock protein family D (Hsp60) member 1)
- EEF2 (eukaryotic translation elongation factor 2)
- LOC112694756 (uncharaterized LOC112694756)
- PDIA3 (protein disulfide isomerase family A member 3)
- ZNF438 (zinc finger protein 438)
- STC1 (stanniocalcin 1)
- RSL1D1 (ribosomal L1 domain containing 1)
- YWHAZ (tyrosine 3-monooxygenase/tryptophan 5-monooxygenase activation protein zeta)
- NAV3 (neuron navigator 3)
- ELL2 (elongation factor for RNA polymerase II 2)
- RPLP1 (ribosomal protein lateral stalk subunit P1)
- GAPDH (glyceraldehyde-3-phosphate dehydrogenase)
- SLC38A2 (solute carrier family 38 member 2)
- JMJD1C (jumonji domain containing 1C)
- RRBP1 (ribosome binding protein 1)
- DLC1 (DLC1 Rho GTPase activating protein)
- HMGA2 (high mobility group AT-hook 2)
- SP100 (SP100 nuclear body protein)
- FTL (ferritin light chain)
- SCD (stearoyl-CoA desaturase)
- RPS6 (ribosomal protein S6)
- BZW1 (basic leucine zipper and W2 domains 1)
- RPL4 (ribosomal protein L4)
- RPLP0 (ribosomal protein lateral stalk subunit P0)
- PCNX4 (pecanex 4)
- AKAP12 (A-kinase anchoring protein 12)
- RPS20 (ribosomal protein S20)
- LARS1 (leucyl-tRNA synthetase 1)
- RPS24 (ribosomal protein S24)
- ADAMTS6 (ADAM metallopeptidase with thrombospondin type 1 motif 6)
- TM4SF1 (transmembrane 4 L six family member 1)
- ZEB1 (zinc finger E-box binding homeobox 1)
- IRF2BP2 (interferon regulatory factor 2 binding protein 2)
- LDHA (lactate dehydrogenase A)
- MATR3 (matrin 3)
- KRR1 (KRR1 small subunit processome component)
- STAT1 (signal transducer and activator of transcription 1)
- CANX (calnexin)
- JUN (Jun proto-oncogene, AP-1 transcription factor subunit)
- IMMP2L (inner mitochondrial membrane peptidase subunit 2)
- PRKDC (protein kinase, DNA-activated, catalytic subunit)
- MTAP (methylthioadenosine phosphorylase)
- EIF3E (eukaryotic translation initiation factor 3 subunit E)
- PHF3 (PHD finger protein 3)
- CALM1 (calmodulin 1)
- SMURF2 (SMAD specific E3 ubiquitin protein ligase 2)
- CAPN2 (calpain 2)
- RPL34 (ribosomal protein L34)
- ARF1 (ARF GTPase 1)
- C2CD2 (C2 calcium dependent domain containing 2)
- ANXA2 (annexin A2)
- PTMA (prothymosin alpha)
- BPTF (bromodomain PHD finger transcription factor)
- PARP14 (poly(ADP-ribose) polymerase family member 14)
- SLC25A36 (solute carrier family 25 member 36)
- GNAS (GNAS complex locus)
- TPT1 (tumor protein, translationally-controlled 1)
- ATF4 (activating transcription factor 4)
- RBPJ (recombination signal binding protein for immunoglobulin kappa J region)
- RAB14 (RAB14, member RAS oncogene family)
- RPL19 (ribosomal protein L19)
- SAMD9 (sterile alpha motif domain containing 9)
- TMSB10 (thymosin beta 10)
- NPM1 (nucleophosmin 1)
- RPL10A (ribosomal protein L10a)
- RPS4X (ribosomal protein S4 X-linked)
- DDX17 (DEAD-box helicase 17)
- FBXO11 (F-box protein 11)
- HSP90B1 (heat shock protein 90 beta family member 1)
- SENP5 (SUMO specific peptidase 5)
- GPHN (gephyrin)
- KPNB1 (karyopherin subunit beta 1)
- IARS1 (isoleucyl-tRNA synthetase 1)
- DST (dystonin)
- ANKIB1 (ankyrin repeat and IBR domain containing 1)
- STAU1 (staufen double-stranded RNA binding protein 1)
- BCL10 (BCL10 immune signaling adaptor)
- RPL39 (ribosomal protein L39)
- GFPT2 (glutamine--fructose-6-phosphate transaminase 2)
- TCF12 (transcription factor 12)
- ACSL4 (acyl-CoA synthetase long chain family member 4)
- NFE2L2 (NFE2 like bZIP transcription factor 2)
- PITPNC1 (phosphatidylinositol transfer protein cytoplasmic 1)
- RHOA (ras homolog family member A)
- ZBTB38 (zinc finger and BTB domain containing 38)
- BZW2 (basic leucine zipper and W2 domains 2)
- KHDRBS1 (KH RNA binding domain containing, signal transduction associated 1)
- ENO1 (enolase 1)
- GDI2 (GDP dissociation inhibitor 2)
- ABLIM1 (actin binding LIM protein 1)
- PSMD14 (proteasome 26S subunit, non-ATPase 14)
- TTR (transthyretin)
- EIF2S1 (eukaryotic translation initiation factor 2 subunit alpha)
- CCT4 (chaperonin containing TCP1 subunit 4)
